Organism: Mus musculus
Source: Enrichr library Gene Perturbations from GEO
Set type: genes differentially expressed after knockdown, knockout, mutation or overexpression of the named gene
Resource: http://www.ncbi.nlm.nih.gov/geo/

Up-regulated or higher (344):
Fscn1, Gm11266, Atp13a2, Vps51, GM19773, Taf15, Ak8, Arl10, H2-T24, Fam168a, Sp3os, Malat1, AU018740, Ap3b1, Nynrin, Hcn2, C78516, Nkx2-2, Scd2, Vamp1, E330037M01Rik, Ribc1, Vegfb, Cnmd, Gm16740,
Ctcf, Exoc6b, 2610020P09Rik, Rph3a, Nr1d1, Gm19980, Pabpc1, Sema7a, Dgkq, Camkk2, Gtf2i, Evi5l, LOC552873, AA415038, Lrp3, Slc12a5, Fam171a2, Them6, Dlg2, Tubb2a-ps2, C1ql1, Mpp2, A630057N01Rik, Gtf3c1, 1700003D09Rik,
Ggnbp2, Hpca, Taf7l, Sv2c, Grin1, Nacc1, Arhgap23, Tnfsf14, Zfp385b, Cd99, Sstr3, E430024C06RIK, Sdccag8, Arl15, Diras1, Uncx, Gjc3, Haus4, Pnma8b, 6330418B08Rik, Camk2a, Cntfr, Atp6v0a1, Rgma, Lcmt2,
Kcnab3, Pkd2l1, Trim8, 2310047N11Rik, Vamp2, AA386476, 6430710M23Rik, Gse1, 9230104K21Rik, AV039307, Arhgap33, Ddx19a, 4933438K21Rik, Abcb9, Tia1, Dnm3, Klf3, Vstm2l, Arhgap10, Grk2, Kcnb1, Kcnc3, Dhrsx, Dcaf15, Dhx38,
Nfic, D2Ertd295e, Nell2, Rbsn, Lrrc4b, Tfap2d, Plxna1, Stk32c, Fev, Grin2a, Adamts10, Mark4, Capn1, Actl6b, Actn1, Tal1, D330022H12Rik, Anp32a, Cep250, Akap8l, 5330434G04Rik, Nrxn2, Exoc3l4, Mapk8ip3, 9630002A11Rik,
Pcx, Pdxk, Ajm1, Atcay, Shisa7, Dact3, Stx1b, Scaf1, Sart3, Eif4g1, 8430437O03Rik, Pnma8a, Ap2a1, Tmem121, Ncam2, 3830408C21Rik, AA517631, D17Ertd165e, Nos1, Cacnb1, Slc16a14, Cfap161, Pwwp4a, Kdm6b, Tcea3,
En1, 5330423I11Rik, C87926, Slain1os, Mllt1, Gm3579, Cx3cr1, Lrfn1, LOC553089, AI314180, Kcnj14, BC024139, Tll2, Sncb, Gucy1a1, Trpc5, Lfng, Lrp5, Dlg4, Dlgap2, Gm10010, Dep1, Tef, Tmsb15a, Rbfox2,
Speer8-ps1, Cacng7, Arnt2, Cntnap1, Bcl2l1, Pou6f1, Glra1, Nkapl, Tyro3, Pianp, Aqr, Th, 1810009N02Rik, Pigb, Pcdh1, Whamm, Pou2f2, Snapc4, 5730507C01Rik, Ip6k1, Adra1b, Tekt5, A230071A22Rik, Zfp653, Hsf4,
Zfpm1, Gm10501, Max, Zmiz1, Deup1, GM19888, Nf2, Ripk3, Kcnab2, Adgb, Tacc1, Zfp652, Magix, Wdr5b, Barhl2, Hsf2, E030016H06Rik, Sf3a2, Dpysl5, Dusp10, Drd2, Cebpb, Cabp1, D19Ertd409e, GM19651,
Fmnl1, Wipf2, Extl3, 3010003L21Rik, Ank1, Pou3f3, Clip2, Ano8, Fto, Mmp11, Nrgn, Syt2, Rab5b, Gulo, Apc2, Ino80b, Mdga1, Cacng8, Scamp5, Slc25a23, Gabra6, Sema6a, Rcan2, Zbtb12, BC030499,
Kif1a, Mapk8ip1, H3c7, Fgfr3, 4733401A01Rik, Cabp7, Man1b1, Ldb1, Ncor2, Stxbp1, Spock2, Esco1, BC005561, Sfrp5, Zfp935, Cenpb, Chrm3, Zfp146, Sts, Mmp16, Klk1b9, Krt222, Ebf2, Rapgef1, Osbpl10,
Birc2, C77648, 6720427H10Rik, Elavl3, Celf6, Gjb1, Sstr1, Zfp219, Rara, Grb2, Dhdh, 2810405F17Rik, Cry2, Ccdc202, Gm5485, 2810428J06Rik, 9630019E01Rik, Kif5a, AI853106, Chd4, Nop58, A330075M08Rik, Efna1, 9430082L08Rik, LOC100504965,
Def6, Sox10, Alkbh3os1, Atp1b2, D9Ertd256e, Rps6kb2, 9330171B17Rik, Adcyap1r1, Klc2, AI845619, Epas1, Tom1l2, 1110018N20Rik, Slc15a3, GM19879, Stk32b, Ehmt2, Fzr1, Scrt1, Stac2, Wnt7b, Os9, Arhgef2, D9Ertd306e, Pcnx2,
Palm, Olfm2, Ppp6r1, Mbd3, Bcam, Peg10, Ccdc159, Kcnk3, Ndst3, Gjd2, Keap1, Zfp768, Raver1, B230334L07Rik, Cxxc1, 2900057H02Rik, Gm7536, Nptxr, LOC552908

Down-regulated or lower (256):
1700016D18Rik, 1810013D15Rik, 2200002J24Rik, 2210408I21Rik, 2610021A01Rik, 2900001G08Rik, 2900076A07Rik, 3000002C10Rik, 3110001I22RIK, 4833413E03Rik, 4921524J17Rik, 4921528I07Rik, 4930432N10Rik, 4930455C13Rik, 4930473A02Rik, 4930519D14Rik, 4930562F07Rik, 4931407E12Rik, 5330406M23Rik, 5730414N17Rik, 6030422H21Rik, 6030487A22Rik, 6720468P15Rik, 9430078K24Rik, 9530056K15Rik,
A130001G05Rik, Abcg8, Ackr3, Ackr5, Adm, Agrp, AI043046, AI256396, AI464196, Ajuba, Alas2, Anxa9, Aoc1, Ap1s3, Apold1, Arid5a, Armcx2, Arrdc3, Arsi, Atf3, Avp, B230337E12Rik, Bambi, BC021614, BC028454,
Bpifb2, Brs3, C030013G03Rik, C030015A19Rik, C030023E24Rik, C130075A20Rik, C230006B20, C230066G23Rik, C77097, Casp8ap2, Catspere2, Ccar2, Ccdc117, Ccdc126, Ccl27al, Ccl27b, Ccn2, Ccne2, Cdkn2aip, Cebpd, Ch25h, Clec2d, Clk4, Clta, Cmklr2,
Coch, Cox6a2, Cox8c, Coxfa4, Cplx3, Crh, Crym, Ctla2a, Cttnbp2, Cyp2c38, Cypt3, D18Ertd289e, Ddit4, Defa-rs10, Depp1, Dlx2, Dlx5, Dner, Dram1, Dusp1, Dusp6, Efemp1, Egr1, Egr3, Elovl2,
Endou, Enpep, Eppin, Etnppl, F3, Fads2b, Fam43a, Fat4, Fezf2, Fos, Fosl2, Fut4-ps1, Gal, Gal3st2, Gapdhs, Gbx2, Gem, GM19420, GM19491, Gm19619, Gm2606, Gm3892, Gm3893, Gm6756, Gm7367,
Gm8203, Gpr151, Gpr50, Gt(ROSA)26Sor, H2-T3, H3c15, Hbb-b2, Hcrt, Homer1, Hspa1a, Hspa1b, Hspb1, Htr5b, Igflr1, Ins1, Ints1, Isl1, Kdm1b, Kirrel1, Klf15, Klra21, Kprp, Krt17, Krt80, Krtap12-1,
Lcn2, Lgalsl, LOC100504707, LOC100504898, LOC100505062, Lrg1, Lrig2, Lsm5, Gckr, Mat2a, Mbtps2, Mctp2, Mex3b, Minpp1, Mir682, Mreg, Ms4a3, Mt1, Mt2, Muc5ac, Naip6, Nfkbia, Nmu, Nr4a1, Nr4a3,
Nwd1, Nxt2, Obscn, Otx2os1, Oxt, Paqr3, Pcdhb9, Pde5a, Pdk4, Pdp1, Per1, Pink1, Plac8, Pmaip1, Pmch, Pnpla1, Polr3e, Pomc, Pop4, Popdc3, Ppef2, Ppnr, Prkcd, Ptpn3, Rab38,
Rab39a, Ramp3, Rasd1, Rasl11a, Rbm3, Rel, Cck, Rmst, Rrad, Rrp8, Samd12, Sap30, Serpina1b, Serpinb6e, Sgk1, Sirt1, Slc16a12, Slc22a1, Slc22a4, Slc25a31, Slc38a5, Slc6a20a, Slitrk6, Snx17, Spata31f1b,
Srms, Srsf12, Sult1a1, Syap1, Tac2, Taf4, Tafa4, Tbrg3, Tchh, Teddm2, Tff1, Tmem45a, Tmt1a2, Tnfaip6, Tnfrsf25, Tnnt1, Trim13, Tspan12, Ttr, Tubb1, Tvp23b, Vwf, Wnt2b, Wsb1, Xlr4c,
Yipf7, Zcchc10, Zfp9, Zic1, Zic4, Zzz3

Gene set: Pink1 KO mouse GSE60413 sample 2269
Study: GSE60413
